Set: arcaine-6629
Species: Homo sapiens
Database: Harmonizome dataset CMAP Signatures of Differentially Expressed Genes for Small Molecules
Set type: small molecule perturbation
Association: gene-small molecule associations by differential expression of gene following small molecule perturbation
Measurement: gene expression by microarray

Increased expression (97):
AAK1, ACVR1B, AFG2B, ANP32A-IT1, APAF1, APOBEC2, ARHGAP44, ART1, ARTN, ARVCF, ASAP3, ATF7IP, BAAT, BCAP29, BET1L, BMPR1B, C1orf116, C1orf21, C3AR1, CACNB1, CCDC71, CCL11, CHRNB1, CNOT4, CPNE7,
CREBZF, CRKL, CTSS, DCTN2, DDO, DEPP1, DOCK10, E2F5, EDIL3, ENOX2, EYA3, FLVCR2, FRMD4B, FUT6, GDPD3, GSK3A, H2BC17, ICOSLG, ING2, IRAK4, KCTD13, KCTD17, LCAT, LOC202181, LRCH1,
MAGEA5P, MAP2K5, MDM2, MMP25, MRE11, MST1, NFX1, NNMT, OGFR, PALM, PBX2, PCDHB1, PDE3B, PDPN, PFKFB2, PHLDB1, PI4K2A, PIK3IP1, PIK3R3, PIN1P1, PIP5K1A, PLA2R1, PODNL1, PRELID3A, PSG4,
PTPN21, RABGAP1, RAP2B, RNGTT, RPL35A, RPS28, SH2D1A, SNN, SOS2, STAB2, STK3, STS, TBX2, TENT5C, TLK1, TRMT44, TTC12, UAP1L1, UTP14A, WWOX, YTHDC2, ZNF391

Decreased expression (98):
- ALG12 (ALG12 alpha-1,6-mannosyltransferase)
- ANXA2P1 (annexin A2 pseudogene 1)
- ARHGEF16 (Rho guanine nucleotide exchange factor 16)
- ARHGEF26 (Rho guanine nucleotide exchange factor 26)
- ATAD3A (ATPase family AAA domain containing 3A)
- ATP8B2 (ATPase phospholipid transporting 8B2)
- AXIN1 (axin 1)
- B3GALT4 (beta-1,3-galactosyltransferase 4)
- B3GNT3 (UDP-GlcNAc:betaGal beta-1,3-N-acetylglucosaminyltransferase 3)
- BTBD8 (BTB domain containing 8)
- CCDC85C (coiled-coil domain containing 85C)
- CCNJL (cyclin J like)
- CCNO (cyclin O)
- CCT6B (chaperonin containing TCP1 subunit 6B)
- CD79B (CD79b molecule)
- CENPO (centromere protein O)
- CLASRP (CLK4 associating serine/arginine rich protein)
- CLDN1 (claudin 1)
- CNPY3 (canopy FGF signaling regulator 3)
- COL21A1 (collagen type XXI alpha 1 chain)
- COL9A2 (collagen type IX alpha 2 chain)
- CST1 (cystatin SN)
- CYP7B1 (cytochrome P450 family 7 subfamily B member 1)
- DBF4B (DBF4B-CDC7 kinase regulatory subunit)
- DDN (dendrin)
- DEF6 (DEF6 guanine nucleotide exchange factor)
- DNAH17 (dynein axonemal heavy chain 17)
- ELOA2 (elongin A2)
- FBXO40 (F-box protein 40)
- FUZ (fuzzy planar cell polarity protein)
- GLS2 (glutaminase 2)
- GNAZ (G protein subunit alpha z)
- GPR19 (G protein-coupled receptor 19)
- GPRIN2 (G protein regulated inducer of neurite outgrowth 2)
- H1-3 (H1.3 linker histone, cluster member)
- H2BC15 (H2B clustered histone 15)
- H3C1 (H3 clustered histone 1)
- H3C8 (H3 clustered histone 8)
- HDAC11 (histone deacetylase 11)
- IFT46 (intraflagellar transport 46)
- IFT54 (intraflagellar transport 54)
- INO80D (INO80 complex subunit D)
- IPO8 (importin 8)
- IQSEC2 (IQ motif and Sec7 domain ArfGEF 2)
- KIAA0319L (KIAA0319 like)
- KIRREL1 (kirre like nephrin family adhesion molecule 1)
- KLHL36 (kelch like family member 36)
- KRT31 (keratin 31)
- KRT8P12 (keratin 8 pseudogene 12)
- LMTK1 (lemur tail kinase 1)
- MGP (matrix Gla protein)
- MMP10 (matrix metallopeptidase 10)
- MYL10 (myosin light chain 10)
- NACA2 (nascent polypeptide associated complex subunit alpha 2)
- NDRG4 (NDRG family member 4)
- NDUFAF5 (NADH:ubiquinone oxidoreductase complex assembly factor 5)
- NT5M (5',3'-nucleotidase, mitochondrial)
- ONECUT2 (one cut homeobox 2)
- OSBP2 (oxysterol binding protein 2)
- OSR2 (odd-skipped related transciption factor 2)
- PDZK1 (PDZ domain containing 1)
- PLAC8 (placenta associated 8)
- PLEKHG6 (pleckstrin homology and RhoGEF domain containing G6)
- PLEKHO1 (pleckstrin homology domain containing O1)
- POLR3D (RNA polymerase III subunit D)
- PPFIA4 (PPFI scaffold protein A4)
- PPT2 (palmitoyl-protein thioesterase 2)
- PRR14L (proline rich 14 like)
- PTDSS2 (phosphatidylserine synthase 2)
- PWAR5 (Prader Willi/Angelman region RNA 5)
- REM1 (RRAD and GEM like GTPase 1)
- RUNX1-IT1 (RUNX1 intronic transcript 1)
- SAYSD1 (SAYSVFN motif domain containing 1)
- SEMA4D (semaphorin 4D)
- SIRT6 (sirtuin 6)
- SIX3 (SIX homeobox 3)
- SLC25A21 (solute carrier family 25 member 21)
- SLC39A7 (solute carrier family 39 member 7)
- SLC9A2 (solute carrier family 9 member A2)
- SMAD7 (SMAD family member 7)
- SPINK2 (serine peptidase inhibitor Kazal type 2)
- STK16 (serine/threonine kinase 16)
- SYNE3 (spectrin repeat containing nuclear envelope family member 3)
- TAB1 (TGF-beta activated kinase 1 (MAP3K7) binding protein 1)
- TAS2R10 (taste 2 receptor member 10)
- TBC1D22B (TBC1 domain family member 22B)
- TCTN2 (tectonic family member 2)
- TFAP4 (transcription factor AP-4)
- TMEM51 (transmembrane protein 51)
- TNFRSF13B (TNF receptor superfamily member 13B)
- TNFSF9 (TNF superfamily member 9)
- TPCN1 (two pore segment channel 1)
- TRIM21 (tripartite motif containing 21)
- TRMT9B (tRNA methyltransferase 9B (putative))
- TUBA3C (tubulin alpha 3c)
- USP27X (ubiquitin specific peptidase 27 X-linked)
- WNT7A (Wnt family member 7A)
- ZCWPW1 (zinc finger CW-type and PWWP domain containing 1)
